Organism: Homo sapiens
Source: Enrichr library LINCS L1000 Chem Pert
Set type: genes differentially expressed after treatment with a drug or compound
Resource: https://clue.io/

Up-regulated or higher (61):
- IQGAP1 (IQ motif containing GTPase activating protein 1)
- ZSCAN12 (zinc finger and SCAN domain containing 12)
- CAPG (capping actin protein, gelsolin like)
- ZNF84 (zinc finger protein 84)
- DNAJC6 (DnaJ heat shock protein family (Hsp40) member C6)
- HUNK (hormonally up-regulated Neu-associated kinase)
- ENDOU (endonuclease, poly(U) specific)
- ZNHIT3 (zinc finger HIT-type containing 3)
- GCLC (glutamate-cysteine ligase catalytic subunit)
- KLF3-AS1 (KLF3 antisense RNA 1)
- CCNL2 (cyclin L2)
- ZZZ3 (zinc finger ZZ-type containing 3)
- IL17RC (interleukin 17 receptor C)
- SMC4 (structural maintenance of chromosomes 4)
- MARS1 (methionyl-tRNA synthetase 1)
- EFCAB11 (EF-hand calcium binding domain 11)
- ZNRF4 (zinc and ring finger 4)
- CTNNAL1 (catenin alpha like 1)
- ATP6V0A1 (ATPase H+ transporting V0 subunit a1)
- ZNF839 (zinc finger protein 839)
- ZNHIT1 (zinc finger HIT-type containing 1)
- MPP3 (MAGUK p55 scaffold protein 3)
- ZNF787 (zinc finger protein 787)
- AP2S1 (adaptor related protein complex 2 subunit sigma 1)
- KAT7 (lysine acetyltransferase 7)
- KIAA0509
- AKT3 (AKT serine/threonine kinase 3)
- ZRSR2 (zinc finger CCCH-type, RNA binding motif and serine/arginine rich 2)
- ZPBP (zona pellucida binding protein)
- TRPM3 (transient receptor potential cation channel subfamily M member 3)
- KAZALD1 (Kazal type serine peptidase inhibitor domain 1)
- IGHM (immunoglobulin heavy constant mu)
- CEP76 (centrosomal protein 76)
- L1CAM (L1 cell adhesion molecule)
- ZNF79 (zinc finger protein 79)
- CDC14B (cell division cycle 14B)
- PPP1R7 (protein phosphatase 1 regulatory subunit 7)
- ABCB6 (ATP binding cassette subfamily B member 6 (LAN blood group))
- THRA (thyroid hormone receptor alpha)
- BCL6 (BCL6 transcription repressor)
- PRY (PTPN13 like Y-linked)
- CDC14A (cell division cycle 14A)
- ANXA2P2 (annexin A2 pseudogene 2)
- POU4F3 (POU class 4 homeobox 3)
- POLR1HASP (POLR1H antisense, pseudogene)
- MAP4K1 (mitogen-activated protein kinase kinase kinase kinase 1)
- ZNF93 (zinc finger protein 93)
- MAPRE3 (microtubule associated protein RP/EB family member 3)
- EPAS1 (endothelial PAS domain protein 1)
- ZNHIT6 (zinc finger HIT-type containing 6)
- JPT2 (Jupiter microtubule associated homolog 2)
- ZNHIT2 (zinc finger HIT-type containing 2)
- ZSCAN16 (zinc finger and SCAN domain containing 16)
- PTGDR (prostaglandin D2 receptor)
- ZYX (zyxin)
- ARHGAP19 (Rho GTPase activating protein 19)
- CDK16 (cyclin dependent kinase 16)
- ZZEF1 (zinc finger ZZ-type and EF-hand domain containing 1)
- MAU2 (MAU2 sister chromatid cohesion factor)
- ZP2 (zona pellucida glycoprotein 2)
- RAD50 (RAD50 double strand break repair protein)

Down-regulated or lower (32):
- AICDA (activation induced cytidine deaminase)
- AP1M2 (adaptor related protein complex 1 subunit mu 2)
- AP3D1 (adaptor related protein complex 3 subunit delta 1)
- ARFRP1 (ARF related protein 1)
- ARL4A (ARF like GTPase 4A)
- ART4 (ADP-ribosyltransferase 4 (inactive) (Dombrock blood group))
- ASF1B (anti-silencing function 1B histone chaperone)
- ASIC2 (acid sensing ion channel subunit 2)
- ATRX (ATRX chromatin remodeler)
- BABAM2 (BRISC and BRCA1 A complex member 2)
- BCL7A (BAF chromatin remodeling complex subunit BCL7A)
- BNC2 (basonuclin zinc finger protein 2)
- BRD4 (bromodomain containing 4)
- CD84 (CD84 molecule)
- CELSR3 (cadherin EGF LAG seven-pass G-type receptor 3)
- CEP135 (centrosomal protein 135)
- CGRRF1 (cell growth regulator with ring finger domain 1)
- CLDN7 (claudin 7)
- CSNK1A1 (casein kinase 1 alpha 1)
- DAXX (death domain associated protein)
- DCUN1D4 (defective in cullin neddylation 1 domain containing 4)
- DNAJC22 (DnaJ heat shock protein family (Hsp40) member C22)
- EPS8L2 (EPS8 signaling adaptor L2)
- FGA (fibrinogen alpha chain)
- GAP43 (growth associated protein 43)
- GTF2E2 (general transcription factor IIE subunit 2)
- HADH (hydroxyacyl-CoA dehydrogenase)
- PRL (prolactin)
- SH3BP5 (SH3 domain binding protein 5)
- UTP25 (UTP25 small subunit processome component)
- ZWINT (ZW10 interacting kinetochore protein)
- ZXDB (zinc finger X-linked duplicated B)

Set: CPC007 HA1E 24H-uzi/1930680-10.0
